# AD-10-TH32_10uM

Organism: Homo sapiens
Source: Harmonizome dataset NIBR DRUG-seq U2OS MoA Box Gene Expression Profiles
Set type: drug perturbation
Association: gene-drug perturbation associations by differential expression of gene following drug perturbation
Measurement: gene expression by RNA-seq

Dose=10uM, (R)-5-(6-cyclohexyl-1-(hydroxyamino)-1-oxohexan-3-yl)-1,2,4-oxadiazole-3-carboxamide, Inhibitor of the BMP1/TLL1/TLL2 family of Proteases targeting BMP1 (Novartis, 9818682)

Increased expression (10):
- EIF4EBP1 (eukaryotic translation initiation factor 4E binding protein 1)
- DDIT4 (DNA damage inducible transcript 4)
- RHOG (ras homolog family member G)
- PHGDH (phosphoglycerate dehydrogenase)
- GAPDH (glyceraldehyde-3-phosphate dehydrogenase)
- ATF4 (activating transcription factor 4)
- MT2A (metallothionein 2A)
- MCM4 (minichromosome maintenance complex component 4)
- SLC1A5 (solute carrier family 1 member 5)
- TPI1 (triosephosphate isomerase 1)

Decreased expression (2):
MAGED1, TUBB4B

Link: https://pubchem.ncbi.nlm.nih.gov/compound/9818682
